Organism: Homo sapiens
Source: ChEA3 benchmark signatures
Content: genes that go down after a single transcription factor is knocked out, knocked down or overexpressed (GEO study)

Genes (317):
CBX4, NEMP1, THOC7, NCAPD3, FANCI, GAS2L3, IGFBP4, VPS36, YTHDF1, CDCA3, NUF2, E2F7, EHD1, HAUS8, ATP6V0A2, RBM14, BARD1, SKP2, SLBP, CENPU, ZMYND19, BAMBI, CENPK, LMNB1, CDKN3,
STAMBPL1, ZNF212, DSCC1, ZNF684, MCM4, RFC5, NUP62CL, ORC6, BTG3, CENPF, FAM43A, RNASEH2A, SSR1, UBE2T, COBLL1, HELLS, INPP1, EXOSC9, MND1, BRI3BP, TPD52L2, MCM6, CALM1, DSN1, CCN2,
KPNB1, CHEK1, MELK, SOX21, EPDR1, MSH6, TPX2, CEP55, PBK, CDK6, DTL, USP38, CDT1, KPNA2, PLK1, CCN3, MSX1, HMGN4, TBX2, TFAM, PALLD, SIPA1L2, XRCC3, SBDS, PRC1,
IER3IP1, UCHL5, SPC25, CDC45, RRM1, TOR3A, LRR1, TMEM51, FBXO5, RHPN2, INTS8, SPCS3, TENT5C, TBC1D31, RUMY4, ATP1B1, ANLN, TENT5A, RRP15, PPP2R5E, MTFR2, BUB1, KIF4A, ZWILCH, SUV39H1,
ID3, CCND1, TUBB2A, NDC80, GCLM, STK26, TMEM109, MYB, FANCB, SMC4, HMGB2, KTN1, INTS7, PLK4, SAPCD2, DNAJC9, RMI2, AUNIP, COX11, KIF21A, MIS12, PTTG3P, ENDOD1, CHAC2, CGAS,
GKAP1, HERC5, HSPH1, POLE2, SDF2L1, AURKA, DLGAP5, BRCA1, ID1, NBL1, IL13RA1, KRT8, KIFBP, LIN9, PKIA, PRIM1, ISCA2, SGO1, NFE2L2, ENOPH1, GPSM2, SMCO4, RTTN, SPDL1, CDCA2,
HEBP1, ANXA3, DONSON, NPC2, POLQ, FANCG, MTMR6, LMNA, RRM2, NCAPD2, TRIP13, GINS2, OTULIN, TMEM170A, TTF2, ID2, SACK1D, KIFC1, CDC7, UHRF1, ATL2, MAP6D1, DDIAS, NCEH1, ARL6IP1,
KIF14, MASTL, CHAF1B, SLF1, PLAU, CENPE, DKK1, MCUB, CDC25B, INTS2, MYBL1, RAD51AP1, SMC3, SHCBP1, KRT81, DEPDC1B, ATAD2, ABHD5, GMNN, ERCC6L, FOXJ2, MSH2, CENPA, SAP30, DYNLT2B,
GNPNAT1, HES4, EPAS1, CDC20, PRRG1, NUSAP1, KIF2C, ECT2, ASF1B, TIPIN, LMBR1, NUCB2, IFNAR1, EZH2, KIF20B, HSPA14, PIMREG, NEK2, SLC35G1, DCP2, TK1, ITPKA, ELOVL5, CTPS1, PTTG1,
CEP20, CBX5, KIF11, POC1A, PRADC1, TOP2A, MCM5, TIMELESS, NCAPG, HMMR, TOPBP1, CBX1, HAUS7, KIF20A, TTK, CHORDC1, ZWINT, SAAL1, CDCA5, RFC4, TUBB4B, NT5C3A, YOD1, MICB, HASPIN,
GMPS, CENPQ, TROAP, MZT1, MDC1, CDK1, ESCO2, TEX30, KIF15, KNTC1, SPAG5, STIL, EXO1, GGH, CTSV, AURKB, NECTIN3, LYN, FEN1, SLC20A1, REG4, RBBP7, SCARNA8, H2AX, EPS8,
MCM3, NMU, CCNQ, NUP153, TFDP1, PAQR4, CCNA2, HS3ST3A1, OIP5, ELF4, RFWD3, SKA3, SNAR-A1, CDCA8, CKS1B, POLA2, HJURP, TYMS, TMEM237, SLC25A13, CEP78, CKAP2, CKAP2L, VRK1, HEY2,
RAD54L, SELENOF, HSPA2, CCNF, KIF3B, CENPL, TFPI2, MCM10, H4C3, E2F2, MIS18A, CDC50A, ASPM, TMEM106C, CCNB2, CCP110, TACC3

Experiment: MYB KD HUMAN GSE49286 CREEDSID GENE 1842 DOWN
